Organism: Homo sapiens
Source: Enrichr library Microbe Perturbations from GEO
Set type: genes differentially expressed after infection
Resource: http://www.ncbi.nlm.nih.gov/geo/

Up-regulated or higher (236):
ADAR, ADRB2, AKAP12, AMIGO2, ANXA2, ANXA8, B2M, CCL20, CD99, CDH3, CEBPB, CFL1, CHMP5, CKAP4, CLDN1, CLIC1, CLTB, CMPK2, CRCT1, CSTB, CXCL1, CXCL10, CXCL11, CXCL2, CXCL8,
DDX60, DDX60L, DNAJA1, DTX3L, DUOX2, EIF2AK2, EPSTI1, FERMT1, FEZ1, FST, G0S2, GBP1, GBP3, GLRX, GNG5, GSTO1, H2AC19, H3-3B, HBEGF, HCAR3, HDGF, HERC5, HINT1, HK1, HLA-A,
HLA-B, HLA-C, HLA-E, HLA-F, HLA-G, HSD17B2, ID1, IER3, IFI16, IFI27, IFI35, IFI44, IFI44L, IFI6, IFIH1, IFIT1, IFIT2, IFIT3, IFIT5, IFITM1, IFITM2, IFITM3, IFNGR2, IL13RA2, IL1A,
IL1B, IL1RN, IL36G, INHBA, IRF6, IRF7, IRF9, ISG15, ISG20, ITGA2, ITGAV, KLF6, KRT6B, KRT6C, KYNU, LAMB3, LAMC2, LAMP3, LAP3, LGALS1, LGALS3BP, LIMA1, LINC00520, LMO2, LOC100505584,
LY6D, LYN, MAFF, MMP1, MMP10, MPHOSPH6, MSN, MT-ATP6, MT-CO2, MT1G, MT1H, MT1HL1, MT1X, MT2A, MX1, MX2, MYD88, N4BP1, NACA, NBPF15, NCF2, NCOA7, NFKBIA, NFKBIZ, NME1-NME2,
NMI, NOP10, NPC2, NT5C3A, NT5E, NUPR1, OAS1, OAS2, OAS3, OASL, ODC1, OPTN, OSTC, PARP12, PARP14, PARP9, PGAM1, PHF11, PHLDA1, PI3, PITPNB, PLAU, PLAUR, PLEK2, PLSCR1,
PMAIP1, PNP, PNPT1, PNRC1, PPA1, PPIA, PSMA6, PSME1, PSME2, PTGS2, PTPRK, RAB31, RAC2, RBCK1, RIGI, RND3, RNF114, RPL13, RPL13A, RPL19, RPL22, RPL23A, RPL26, RPL28, RPL3,
RPL4, RPL41, RPL8, RPL9, RPS15, RPS17, RPS18, RPS4Y1, RSAD2, RTN4, RTP4, S100A2, S100A6, S100A8, S100A9, SAMD9, SAT1, SCO2, SDC4, SDR16C5, SEC61B, SELENOS, SEMA4B, SERPINB1, SERPINB3,
SERPINE2, SFN, SGK1, SHISA5, SNHG6, SP100, SP110, SPRR1A, SPRR2B, SQOR, STAT1, STAT2, SUSD6, TAP1, TDRD7, TFPI2, TGM1, TMEM154, TMEM50A, TNFAIP3, TNFSF10, TNIP1, TPT1, TRIM21, TRIM22,
TRIM25, TUBA1C, TUBB6, TXNIP, UBE2L6, VEGFC, WARS1, XAF1, ZC3HAV1, ZFAS1, ZNFX1

Down-regulated or lower (364):
AARS1, ABLIM1, ACTB, ADGRG1, ADIPOR2, AGR2, AHNAK2, AHR, ALCAM, ALDH1A3, ALDH3A1, ALDH9A1, ALDOA, ANKRA2, ANP32B, ANXA1, ANXA2P2, AQP3, AREG, ARLN, ARPC1A, ARPC2, ARPC3, ASNS, ASS1,
ATF4, ATP1B3, ATP5F1A, ATP5F1B, ATP5MG, ATP5MJ, ATP5MK, ATP5PB, ATP5PD, ATP5PF, ATP6AP1, ATRAID, BICD2, BLVRB, BZW2, C19orf33, C1QBP, CALM2, CAMSAP2, CAPN2, CAPZA1, CAV1, CAV2, CCT2, CCT3,
CCT4, CCT7, CD24, CD55, CD81, CDH1, CDIPT, CEACAM5, CEACAM6, CHCHD2, CHMP2A, CHP1, CIAO2B, CIRBP, CLCA4, CLDN7, COPB1, COX5A, COX5B, COX6C, COX7A2, COX7A2L, COX7B, COX8A, COXFA4,
CSTA, CTBP2, CTSH, CXCL17, DDIT3, DDIT4, DDX5, DECR1, DEK, DHCR24, DHRS9, DPM1, DSG2, DSG3, DSP, DUSP14, DUSP6, DUT, DYNLL1, EEF1D, EEF2, EHF, EIF3D, EIF3H, EIF3L,
ELOB, ENO1, ERH, ESRP1, ETF1, EZR, F3, FABP5, FAU, FGFBP1, FHL2, FIS1, FLRT3, FOXQ1, FTH1, FTH1P5, FTL, FXYD3, GABARAP, GADD45A, GARS1, GDF15, GGCT, GJA1, GJB2,
GJB6, GLO1, GNE, GNL3, GOT1, GOT2, GPCPD1, GPR87, GPRC5A, GPX1, GPX4, GRHL1, GSTP1, H1-0, H2AZ1, H3P6, H4C3, HACD2, HERPUD1, HIF1A, HMGB2, HMGN1, HMGN2, HNRNPAB, HOPX,
HSP90AA1, HSP90AB1, HSPA5, HSPA8, HSPB1, IARS1, IL20RB, ISCU, ITM2B, IVL, JAG1, JTB, JUP, KARS1, KLHL2, KLK7, KPNA2, KRT13, KRT14, KRT15, KRT16, KRT17, KRT18, KRT19, KRT4,
KRT5, KRT80, LAMTOR1, LAMTOR5, LAPTM4A, LCN2, LDHB, LGALS7B, LITAF, LRRC8A, LSM7, LTA4H, MAL2, MALL, MAP1LC3B, MAPK6, MDH2, MFSD1, MGST1, MIEN1, MIF, MIR4435-2HG, MKNK2, MMADHC, MORF4L1,
MRFAP1, MRPL3, MT-CO1, MT-ND2, MT-ND3, MT-ND4, MXI1, MYL6, NAA20, NARS1, NDUFA1, NDUFA12, NDUFA13, NDUFB1, NDUFB10, NDUFB4, NDUFB5, NDUFB9, NDUFC2, NDUFS5, NEAT1, NFIL3, NIPSNAP2, NMU, NORAD,
NPTN, NXN, OAT, OAZ1, OST4, PABPC1, PABPC3, PALLD, PARK7, PCNA, PDLIM1, PLAC8, PLK2, PLS3, POLR2L, PPL, PPP1CC, PPP1R14C, PRDX1, PRDX5, PSAP, PSMB1, PSMB3, PSMC5, PTGES3,
PTTG1, RAB11FIP1, RAB25, RAB38, RBX1, RCC2, RHOA, RHOD, RNF144B, RPL13AP6, RPL14, RPL15, RPL18, RPL30, RPL32, RPL35, RPL35A, RPL36A, RPL39, RPL6, RPL7, RPLP1, RPS11, RPS13, RPS14P3,
RPS2, RPS20, RPS21, RPS23, RPS25, RPS26, RPS27A, RPS29, RPS4X, RPS5, RPS8, RPSA, RTRAF, S100A16, S100A4, S100P, SBDS, SCEL, SCP2, SDC1, SELENOW, SEPHS2, SERBP1, SERPINB2, SERPINB5,
SERPINB7, SET, SETP4, SF3B5, SKP1, SLC25A3, SLC25A5, SLC25A6, SLC38A2, SLC7A11, SLC7A5, SLIRP, SLPI, SNHG1, SNHG8, SNRPD2, SNRPF, SNRPG, SOD1, SPINK5, SPRR1B, SRP14, SRP9, SRSF9, STK24,
TALDO1, TAX1BP3, TENM2, TES, TIMP1, TM4SF1, TM9SF2, TMA7, TMBIM6, TMED2, TMSB10, TMSB4X, TOMM20, TOP1, TRAM1, TRIB3, TRMT112, TRMT5, TSTD1, TUBA4A, TXN, UBA52, UBE2E1, UBL5, UPP1,
UQCRB, UQCRH, UQCRQ, VAMP8, VDAC2, VPS25, VPS4B, WFDC21P, XPOT, YWHAQ, YWHAZ, ZMPSTE24, ZNF185, ZWINT

Set: rhinovirus_human_bronchial epithelial cells (BECs)_GDS4832_microbe:214
Study: GDS4832
